Set: dosulepin-1713
Species: Homo sapiens
Database: Harmonizome dataset CMAP Signatures of Differentially Expressed Genes for Small Molecules
Set type: small molecule perturbation
Association: gene-small molecule associations by differential expression of gene following small molecule perturbation
Measurement: gene expression by microarray

Increased expression (100):
- ABHD3 (abhydrolase domain containing 3, phospholipase)
- ABI2 (abl interactor 2)
- APBB2 (amyloid beta precursor protein binding family B member 2)
- APBB3 (amyloid beta precursor protein binding family B member 3)
- APLP2 (amyloid beta precursor like protein 2)
- ARNT (aryl hydrocarbon receptor nuclear translocator)
- BBC3 (BCL2 binding component 3)
- CALM3 (calmodulin 3)
- CASP8 (caspase 8)
- CCDC40 (coiled-coil domain 40 molecular ruler complex subunit)
- CCSER2 (coiled-coil serine rich protein 2)
- CHAF1A (chromatin assembly factor 1 subunit A)
- CKLF (chemokine like factor)
- CLBA1 (clathrin binding box of aftiphilin containing 1)
- CLTA (clathrin light chain A)
- COQ4 (coenzyme Q4)
- CPSF1 (cleavage and polyadenylation specific factor 1)
- CSN2 (casein beta)
- CSNK1D (casein kinase 1 delta)
- DOCK4 (dedicator of cytokinesis 4)
- ELMO2 (engulfment and cell motility 2)
- EMP1 (epithelial membrane protein 1)
- ENTPD6 (ectonucleoside triphosphate diphosphohydrolase 6)
- FANCA (FA complementation group A)
- GBA1LP (glucosylceramidase beta 1 like, pseudogene)
- GLTP (glycolipid transfer protein)
- GMDS (GDP-mannose 4,6-dehydratase)
- GSR (glutathione-disulfide reductase)
- HMGXB3 (HMG-box containing 3)
- HNRNPH3 (heterogeneous nuclear ribonucleoprotein H3)
- HOXB7 (homeobox B7)
- HPS4 (HPS4 biogenesis of lysosomal organelles complex 3 subunit 2)
- HRH1 (histamine receptor H1)
- HUS1 (HUS1 checkpoint clamp component)
- IFI35 (interferon induced protein 35)
- INA (internexin neuronal intermediate filament protein alpha)
- ITGB5 (integrin subunit beta 5)
- KAT6B (lysine acetyltransferase 6B)
- KDM4C (lysine demethylase 4C)
- KLF6 (KLF transcription factor 6)
- LZTFL1 (leucine zipper transcription factor like 1)
- MAGED2 (MAGE family member D2)
- MB (myoglobin)
- MBD3 (methyl-CpG binding domain protein 3)
- MED13L (mediator complex subunit 13L)
- MED18 (mediator complex subunit 18)
- MORC2 (MORC family CW-type zinc finger 2)
- MSH3 (mutS homolog 3)
- MXRA8 (matrix remodeling associated 8)
- NDRG2 (NDRG family member 2)
- NEDD8 (NEDD8 ubiquitin like modifier)
- NF1 (neurofibromin 1)
- NFYA (nuclear transcription factor Y subunit alpha)
- NOTCH2 (notch receptor 2)
- NR4A2 (nuclear receptor subfamily 4 group A member 2)
- NUDT2 (nudix hydrolase 2)
- OSBPL3 (oxysterol binding protein like 3)
- PADI1 (peptidyl arginine deiminase 1)
- PELP1 (proline, glutamate and leucine rich protein 1)
- PICK1 (protein interacting with PRKCA 1)
- PIK3IP1 (phosphoinositide-3-kinase interacting protein 1)
- PLEKHO1 (pleckstrin homology domain containing O1)
- PLPPR2 (phospholipid phosphatase related 2)
- PPIL2 (peptidylprolyl isomerase like 2)
- PSG4 (pregnancy specific beta-1-glycoprotein 4)
- RANGAP1 (Ran GTPase activating protein 1)
- RARS1 (arginyl-tRNA synthetase 1)
- RBM14 (RNA binding motif protein 14)
- RCBTB2 (RCC1 and BTB domain containing protein 2)
- RECQL4 (RecQ like helicase 4)
- RHBDF1 (rhomboid 5 homolog 1)
- RPS2 (ribosomal protein S2)
- SALL2 (spalt like transcription factor 2)
- SAMHD1 (SAM and HD domain containing deoxynucleoside triphosphate triphosphohydrolase 1)
- SATB1 (SATB homeobox 1)
- SCN1B (sodium voltage-gated channel beta subunit 1)
- SENP3 (SUMO specific peptidase 3)
- SLC2A3 (solute carrier family 2 member 3)
- SLC9A1 (solute carrier family 9 member A1)
- SOX2 (SRY-box transcription factor 2)
- TCP11L1 (t-complex 11 like 1)
- TCTN1 (tectonic family member 1)
- TFCP2L1 (transcription factor CP2 like 1)
- TGFB3 (transforming growth factor beta 3)
- TMEM161A (transmembrane protein 161A)
- TNS1 (tensin 1)
- TPD52L1 (TPD52 like 1)
- TRA (T cell receptor alpha locus)
- TRAPPC12 (trafficking protein particle complex subunit 12)
- TRIL (TLR4 interactor with leucine rich repeats)
- TSFM (Ts translation elongation factor, mitochondrial)
- UBL3 (ubiquitin like 3)
- USP10 (ubiquitin specific peptidase 10)
- VPS13D (vacuolar protein sorting 13 homolog D)
- VPS26C (VPS26 endosomal protein sorting factor C)
- WDR13 (WD repeat domain 13)
- ZFYVE9 (zinc finger FYVE-type containing 9)
- ZNF318 (zinc finger protein 318)
- ZNF609 (zinc finger protein 609)
- ZNF768 (zinc finger protein 768)

Decreased expression (97):
AAAS, ACTC1, ANKRA2, AP5S1, ATAD2B, ATAT1, ATP8B1, AXIN1, BAP1, BCL7C, BMS1, C17orf75, C1QTNF1, C8ORF60, CNMD, CNP, CSTF3, DENND2D, DERL2, DOK2, DRD5, ELSPBP1, EPM2AIP1, EXD2, EZH2,
FGL1, FZD2, GCNT1, GMEB1, GPX2, GRM6, GSDME, HP, IGSF6, ILK, ISG15, MAGEF1, MBTD1, MFSD12, MINDY3, MMP2, MRTFB, MT3, NAPG, NHERF1, NOL6, OR2C1, OR6A2, PAK1IP1, PARP12,
PCDHGB5, PCSK1N, PGPEP1, PIK3C2B, PNPLA6, PSKH1, PWP2, RBMS3, RFPL3, RHPN1-AS1, ROBO4, RTF2, RWDD2B, SCAMP5, SETD1B, SLC29A3, SLC35C1, SLC6A13, SLN, SNX6, SPACA9, SPI1, STAG3, STRA6, SUV39H1,
TAC3, TARS2, TCTN2, TLE5, TMEM160, TMEM62, UBOX5, UNKL, VGF, WFS1, YY2, ZFHX2, ZFTA, ZNF180, ZNF212, ZNF253, ZNF268, ZNF426, ZNF468, ZNF510, ZNF529, ZNF770
